Organism: Homo sapiens
Source: Harmonizome dataset Tahoe Therapeutics Tahoe 100M Perturbation Atlas
Set type: drug perturbation
Association: gene-drug perturbation associations by differential expression of gene following drug perturbation
Measurement: gene expression by RNA-seq

Increased expression (75):
MYO1E, EGFR, EPS8, GLS2, RERE, GPRC5A, UBE2H, FAT1, GSK3B, ERRFI1, NF1, JMJD1C, NDRG1, BRIP1, CHD9, SGMS2, SMURF1, NCOR1, ANXA2, MPRIP, PHLDA1, KCNMA1, VCL, PRELID2, PDE10A,
FLNB, ITGA2, ERO1A, CTNNA1, CD44, CD55, SLC38A2, NKD1, MAML3, ZSWIM6, TXNRD1, SMG1, MMP1, GULP1, EFNA5, CHD1, RPL11, RAD51B, DSCAM, HERC4, PLOD2, ANKRD11, GPC6, MED13, KANSL1,
ZFAND3, ANKRD12, RPS4X, ATP2B1, MON2, RORA, OGA, TRIO, LMO7, IGFBP3, DOCK5, MT2A, PALM2AKAP2, NALF1, BNIP3L, NAV2, MYOF, ZBTB20, PDE4D, MACF1, HSP90B1, NPAS2, PTK2, RAP1B, GBE1

Decreased expression (74):
VIM PABPC1 FN1 GAPDH ASPH SLC2A3 PTMA ZNF292 TMSB10 CANX TPT1 SBF2 RPL35A RBM25 EXT1 SEMA3A P4HA1 GOLGA4 STC1 ROBO2 HSPA5 MEF2A B2M AKAP13 PGK1
PTGS2 CALR RBPJ KTN1 COG5 LRP1B ABL2 SPAG9 LRRFIP1 AKAP12 HSP90AB1 KDM5B HSP90AA1 ACTG1 FNDC3B EZR RASA3 YWHAZ MMAB PITPNC1 UBE2D3 PCCA RPL26 NFAT5 AHNAK
ZC3HAV1 HDLBP PSD3 NSMCE2 ITGB1 DCBLD2 IGFBP5 IGF2BP2 SRPK2 TEAD1 PRRC2C GOLGB1 AGAP1 RPS6 MKLN1 PDLIM5 SERPINE1 HSPD1 IMMP2L NAMPT PARD3 PTPN12 KMT2E LDHA

Gene set: Aliskiren_NCI-H596
Aliskiren perturbation in NCI-H596 cell line (Tahoe Therapeutics)
